Organism: Homo sapiens
Source: Enrichr library LINCS L1000 Chem Pert
Set type: genes differentially expressed after treatment with a drug or compound
Resource: https://clue.io/

Up-regulated or higher (46):
ARHGAP29 ATF3 CCL4 CD55 CX3CR1 DIRAS3 DLK1 DNAJA3 EGR3 EPCAM FASN FOSB FZD5 GALNT7 GDF15 GPRC5B HSPA13 IER3 INA KLHL9 LDLR MEF2C MLF1 MUC5B MYC
MYOF NLGN4X PEG3 PER2 PHKA1 PLAAT4 PTPRZ1 RNMT RPL36 RPS4Y1 SCG2 SCG5 SEL1L3 SLC4A4 SPARCL1 SST TBC1D9 TM9SF3 TUFT1 VWF XBP1

Down-regulated or lower (26):
- TNFRSF11B (TNF receptor superfamily member 11b)
- CHPT1 (choline phosphotransferase 1)
- COL6A3 (collagen type VI alpha 3 chain)
- SDC2 (syndecan 2)
- RECQL (RecQ like helicase)
- SPRR1A (small proline rich protein 1A)
- SFN (stratifin)
- CSTA (cystatin A)
- SRGN (serglycin)
- SPRR1B (small proline rich protein 1B)
- TM4SF1 (transmembrane 4 L six family member 1)
- CEACAM6 (CEA cell adhesion molecule 6)
- PERP (p53 apoptosis effector related to PMP22)
- NR2F2 (nuclear receptor subfamily 2 group F member 2)
- CLIC3 (CLIC family member 3)
- ADARB1 (adenosine deaminase RNA specific B1)
- G3BP1 (G3BP stress granule assembly factor 1)
- TGFBI (transforming growth factor beta induced)
- S100A9 (S100 calcium binding protein A9)
- KRT6B (keratin 6B)
- CEACAM5 (CEA cell adhesion molecule 5)
- KRT14 (keratin 14)
- KRT6A (keratin 6A)
- IRX5 (iroquois homeobox 5)
- CHN1 (chimerin 1)
- KRT1 (keratin 1)

Gene set: LJP005 BT20 3H-PHA-665752-10
